CRCGN016_MCF10A.TP53.M_24H:N12
Homo sapiens, Harmonizome dataset Carcinogenome Chemical Perturbation Carcinogenicity Signatures

urethane 11.7 um perturbation at 24 h in MCF10A.TP53.M (Carcinogenome)

Set type: small molecule perturbation
Association: gene-small molecule perturbation associations by differential expression of gene following small molecule perturbation
Measurement: gene expression by L1000 assay

Increased expression (30):
- BZW2 (basic leucine zipper and W2 domains 2)
- ACAA1 (acetyl-CoA acyltransferase 1)
- VAV3 (vav guanine nucleotide exchange factor 3)
- ABL1 (ABL proto-oncogene 1, non-receptor tyrosine kinase)
- MYLK (myosin light chain kinase)
- HBA1 (hemoglobin subunit alpha 1)
- KDM5D (lysine demethylase 5D)
- MDN1 (midasin AAA ATPase 1)
- TLCD3A (TLC domain containing 3A)
- CHEK2 (checkpoint kinase 2)
- TIAM1 (TIAM Rac1 associated GEF 1)
- AGR2 (anterior gradient 2, protein disulphide isomerase family member)
- EIF1AY (eukaryotic translation initiation factor 1A Y-linked)
- ACTG2 (actin gamma 2, smooth muscle)
- NVL (nuclear VCP like)
- DDX3Y (DEAD-box helicase 3 Y-linked)
- WDR37 (WD repeat domain 37)
- UPF2 (UPF2 regulator of nonsense mediated mRNA decay)
- ATAD2B (ATPase family AAA domain containing 2B)
- HBB (hemoglobin subunit beta)
- PTGDS (prostaglandin D2 synthase)
- GZMK (granzyme K)
- DHRS2 (dehydrogenase/reductase 2)
- MCM10 (minichromosome maintenance 10 replication initiation factor)
- MYH11 (myosin heavy chain 11)
- TSTD2 (thiosulfate sulfurtransferase like domain containing 2)
- GPR65 (G protein-coupled receptor 65)
- MPC1 (mitochondrial pyruvate carrier 1)
- TGFBR3 (transforming growth factor beta receptor 3)
- TSLIG3A (tRNA splicing ligase complex subunit 3A)

Decreased expression (27):
- TRAPPC3 (trafficking protein particle complex subunit 3)
- PCCB (propionyl-CoA carboxylase subunit beta)
- HMGCS1 (3-hydroxy-3-methylglutaryl-CoA synthase 1)
- ANKRD10 (ankyrin repeat domain 10)
- MSMO1 (methylsterol monooxygenase 1)
- BASP1 (brain abundant membrane attached signal protein 1)
- MTERF3 (mitochondrial transcription termination factor 3)
- LYPLA1 (lysophospholipase 1)
- MEAF6 (MYST/Esa1 associated factor 6)
- KDM5C (lysine demethylase 5C)
- LOC124905557 (eukaryotic translation initiation factor 1A, X-chromosomal)
- PUDP (pseudouridine 5'-phosphatase)
- SORBS3 (sorbin and SH3 domain containing 3)
- PAIP1 (poly(A) binding protein interacting protein 1)
- SQLE (squalene epoxidase)
- MRPS15 (mitochondrial ribosomal protein S15)
- TIMP1 (TIMP metallopeptidase inhibitor 1)
- TOM1L1 (target of myb1 like 1 membrane trafficking protein)
- EXT1 (exostosin glycosyltransferase 1)
- CLASRP (CLK4 associating serine/arginine rich protein)
- TVP23B (trans-golgi network vesicle protein 23 homolog B)
- MVD (mevalonate diphosphate decarboxylase)
- INPPL1 (inositol polyphosphate phosphatase like 1)
- HSD17B7 (hydroxysteroid 17-beta dehydrogenase 7)
- SMAD5 (SMAD family member 5)
- SREBF2 (sterol regulatory element binding transcription factor 2)
- GABARAPL2 (GABA type A receptor associated protein like 2)
